Organism: Homo sapiens
Source: Harmonizome dataset Tahoe Therapeutics Tahoe 100M Perturbation Atlas
Set type: drug perturbation
Association: gene-drug perturbation associations by differential expression of gene following drug perturbation
Measurement: gene expression by RNA-seq

Increased expression (100):
PDE4D VCL B2M EEF2 PDE10A AGAP1 ASPH MCL1 IMMP2L SRRM2 RPS8 IGFBP3 RACK1 FAT1 IFI6 ANTXR1 RPL23 EGFR FN1 RPS3 NPAS2 HMGA2 PITPNC1 HSP90B1 HSPA8
SP100 RIGI EXOC4 MYO1E RPL11 TRIO LDHA CEMIP SVIL RPL7 TM4SF1 PDLIM5 LMO7 PRELID2 MACF1 RPS27 ATXN1 DYNC1H1 SOX4 LOC112694756 COL5A2 NALF1 DSPP FTL RPL3
MRTFA EXT1 CDC42BPA INTS6 SAMD4A FTH1 STAT1 CDH13 RPS19 MYOF JMJD1C HLA-A KYNU MX1 SIK2 SLC2A3 PLOD2 TEAD1 MT2A TXNRD1 AHNAK CSNK1A1 SERPINE1 KTN1 SMAD3
APLP2 EZR SMYD3 CLIP1 EGR1 PSEN1 FLNB ITPR1 NACA LAMB3 TNFRSF19 ITGA2 HUWE1 MAP7 TPI1 HOMER1 CTBP2 HNRNPA2B1 PCBP2 SYNE2 MYCBP2 PTPRE RABGAP1L PGK1 HSP90AA1

Decreased expression (100):
IGF2, DDX1, GAPDH, HELZ, GULP1, MEIS2, SYT1, RBPJ, COL1A1, FNBP1, PTPRD, LSAMP, MEF2A, FAM13A, LRFN5, AKT3, NPEPPS, SOS1, RBMS3, LPIN1, LMNA, PTMA, GBE1, SPAG9, ZNF292,
WDR45B, KDM3A, PTK2, REV3L, CDH10, UBR5, NREP, PRKCA, NAMPT, OGA, MED13, COL3A1, TNRC6B, NCAM2, DTNA, IGF1R, FMN1, IGF2BP2, SEC31A, MBNL2, SCN9A, MSI2, LUC7L3, ACBD3, CD36,
ASH1L, PPM1D, PPP6R3, ADGRG6, TRIB2, ZMYM2, GOLGA4, DPH6, HNRNPU, ASCC3, RPL38, MARCHF6, CDC27, HIP1, USP3, ATP2B4, TNKS, DYNC2H1, NAP1L1, ACSL3, GLG1, QKI, P4HA1, APP, NUFIP2,
NUCKS1, B3GALT1, PTPN13, FBXL20, BIRC6, EYA1, RPL19, P4HB, WSB1, LCORL, SEPTIN9, RNF145, STARD4, KDM5B, LRCH1, HNRNPC, HAND2, ANKRD17, LRRC7, MDM2, TAF1D, SMURF2, MON2, GNA13, SETD5

Gene set: BI-3406_CHP-212
BI-3406 perturbation in CHP-212 cell line (Tahoe Therapeutics)
